CPC004 HCC515 24H-benazepril hydrochloride-10.0
Homo sapiens, Enrichr library LINCS L1000 Chem Pert

Set type: genes differentially expressed after treatment with a drug or compound
Resource: https://clue.io/

Up-regulated or higher (142):
- AASS (aminoadipate-semialdehyde synthase)
- ABHD6 (abhydrolase domain containing 6, acylglycerol lipase)
- ACTL7A (actin like 7A)
- AGER (advanced glycosylation end-product specific receptor)
- ALOX5AP (arachidonate 5-lipoxygenase activating protein)
- APMAP (adipocyte plasma membrane associated protein)
- ATP6V0A1 (ATPase H+ transporting V0 subunit a1)
- BCL7C (BAF chromatin remodeling complex subunit BCL7C)
- C1QA (complement C1q A chain)
- C1QB (complement C1q B chain)
- C2CD5 (C2 calcium dependent domain containing 5)
- CAPN10 (calpain 10)
- CAPRIN1 (cell cycle associated protein 1)
- CCDC30 (coiled-coil domain containing 30)
- CCKAR (cholecystokinin A receptor)
- CCKBR (cholecystokinin B receptor)
- CCND2 (cyclin D2)
- CD163 (CD163 molecule)
- CDC14B (cell division cycle 14B)
- CDKN2A (cyclin dependent kinase inhibitor 2A)
- CEP76 (centrosomal protein 76)
- CNOT8 (CCR4-NOT transcription complex subunit 8)
- COPS7B (COP9 signalosome subunit 7B)
- CPD (carboxypeptidase D)
- CPSF4 (cleavage and polyadenylation specific factor 4)
- CRBN (cereblon)
- CTSZ (cathepsin Z)
- DLD (dihydrolipoamide dehydrogenase)
- DMWD (DM1 locus, WD repeat containing)
- DNMT1 (DNA methyltransferase 1)
- DPT (dermatopontin)
- DUSP11 (dual specificity phosphatase 11)
- DUSP7 (dual specificity phosphatase 7)
- DVL1 (dishevelled segment polarity protein 1)
- DYNC1LI2 (dynein cytoplasmic 1 light intermediate chain 2)
- EDA2R (ectodysplasin A2 receptor)
- EI24 (EI24 autophagy associated transmembrane protein)
- EPS8 (EGFR pathway substrate 8, signaling adaptor)
- EPS8L1 (EPS8 signaling adaptor L1)
- FKBP1A (FKBP prolyl isomerase 1A)
- GABPB1 (GA binding protein transcription factor subunit beta 1)
- GFUS (GDP-L-fucose synthase)
- GMFB (glia maturation factor beta)
- GNAI1 (G protein subunit alpha i1)
- GNAI3 (G protein subunit alpha i3)
- GNL3L (G protein nucleolar 3 like)
- GNRHR (gonadotropin releasing hormone receptor)
- GRK6 (G protein-coupled receptor kinase 6)
- H2BC4 (H2B clustered histone 4)
- HLA-DRA (major histocompatibility complex, class II, DR alpha)
- HNRNPH2 (heterogeneous nuclear ribonucleoprotein H2)
- HSPA13 (heat shock protein family A (Hsp70) member 13)
- HUNK (hormonally up-regulated Neu-associated kinase)
- HUS1 (HUS1 checkpoint clamp component)
- IDH3A (isocitrate dehydrogenase (NAD(+)) 3 catalytic subunit alpha)
- IFI44L (interferon induced protein 44 like)
- IGFALS (insulin like growth factor binding protein acid labile subunit)
- IL6ST (interleukin 6 cytokine family signal transducer)
- IMPG1 (interphotoreceptor matrix proteoglycan 1)
- INO80B (INO80 complex subunit B)
- INTS9 (integrator complex subunit 9)
- IPO7 (importin 7)
- IPO9 (importin 9)
- ITGA2 (integrin subunit alpha 2)
- ITGA4 (integrin subunit alpha 4)
- ITGB1BP1 (integrin subunit beta 1 binding protein 1)
- ITPKC (inositol-trisphosphate 3-kinase C)
- ITPR1 (inositol 1,4,5-trisphosphate receptor type 1)
- JPH3 (junctophilin 3)
- KCNJ5 (potassium inwardly rectifying channel subfamily J member 5)
- KCNK5 (potassium two pore domain channel subfamily K member 5)
- KIR3DL1 (killer cell immunoglobulin like receptor, three Ig domains and long cytoplasmic tail 1)
- KLHL35 (kelch like family member 35)
- LGALS8 (galectin 8)
- LIMCH1 (LIM and calponin homology domains 1)
- LONP2 (lon peptidase 2, peroxisomal)
- LOXL2 (lysyl oxidase like 2)
- MAB21L1 (mab-21 like 1)
- MAGI2 (membrane associated guanylate kinase, WW and PDZ domain containing 2)
- MEAK7 (MTOR associated protein MEAK7)
- MOG (myelin oligodendrocyte glycoprotein)
- MVB12B (multivesicular body subunit 12B)
- MYCBP2 (MYC binding protein 2)
- NCKAP1 (NCK associated protein 1)
- NCR1 (natural cytotoxicity triggering receptor 1)
- NEU2 (neuraminidase 2)
- NPBWR2 (neuropeptides B and W receptor 2)
- NPR1 (natriuretic peptide receptor 1)
- NPR2 (natriuretic peptide receptor 2)
- NPRL3 (NPR3 like, GATOR1 complex subunit)
- NQO2 (N-ribosyldihydronicotinamide:quinone dehydrogenase 2)
- NRP2 (neuropilin 2)
- NRXN2 (neurexin 2)
- NSDHL (NAD(P) dependent 3-beta-hydroxysteroid dehydrogenase NSDHL)
- ORC1 (origin recognition complex subunit 1)
- OSBPL7 (oxysterol binding protein like 7)
- P2RY13 (purinergic receptor P2Y13)
- P2RY2 (purinergic receptor P2Y2)
- PCBD1 (pterin-4 alpha-carbinolamine dehydratase 1)
- PGAM1 (phosphoglycerate mutase 1)
- PHC1 (polyhomeotic homolog 1)
- PID1 (phosphotyrosine interaction domain containing 1)
- PIP4K2A (phosphatidylinositol-5-phosphate 4-kinase type 2 alpha)
- PLEKHH3 (pleckstrin homology, MyTH4 and FERM domain containing H3)
- PLXNA1 (plexin A1)
- PMP22 (peripheral myelin protein 22)
- PNP (purine nucleoside phosphorylase)
- POLR2I (RNA polymerase II subunit I)
- POU4F3 (POU class 4 homeobox 3)
- PPP1R14B (protein phosphatase 1 regulatory inhibitor subunit 14B)
- PRKX (protein kinase cAMP-dependent X-linked catalytic subunit)
- PRNP (prion protein (Kanno blood group))
- PRPF18 (pre-mRNA processing factor 18)
- PTPN21 (protein tyrosine phosphatase non-receptor type 21)
- RBCK1 (RANBP2-type and C3HC4-type zinc finger containing 1)
- RBPMS (RNA binding protein, mRNA processing factor)
- RFX1 (regulatory factor X1)
- RPL18 (ribosomal protein L18)
- SFRP1 (secreted frizzled related protein 1)
- SLC3A2 (solute carrier family 3 member 2)
- SNX11 (sorting nexin 11)
- SOS2 (SOS Ras/Rho guanine nucleotide exchange factor 2)
- SPICE1 (spindle and centriole associated protein 1)
- STUM (stum, mechanosensory transduction mediator homolog)
- SYT11 (synaptotagmin 11)
- TAPBPL (TAP binding protein like)
- TBC1D1 (TBC1 domain family member 1)
- TCTN1 (tectonic family member 1)
- TG (thyroglobulin)
- TGFB3 (transforming growth factor beta 3)
- TNFAIP8 (TNF alpha induced protein 8)
- TXNRD1 (thioredoxin reductase 1)
- UBAP2L (ubiquitin associated protein 2 like)
- USP15 (ubiquitin specific peptidase 15)
- WASHC3 (WASH complex subunit 3)
- WNT7A (Wnt family member 7A)
- WSB1 (WD repeat and SOCS box containing 1)
- WSB2 (WD repeat and SOCS box containing 2)
- YME1L1 (YME1 like 1 ATPase)
- ZNF493 (zinc finger protein 493)
- ZWILCH (zwilch kinetochore protein)
- ZWINT (ZW10 interacting kinetochore protein)

Down-regulated or lower (50):
- BCAN (brevican)
- RFNG (RFNG O-fucosylpeptide 3-beta-N-acetylglucosaminyltransferase)
- LINC01565 (long independently transcribed non-coding RNA 1565)
- SLC35A1 (solute carrier family 35 member A1)
- GPATCH8 (G-patch domain containing 8)
- EHD1 (EH domain containing 1)
- ATXN2L (ataxin 2 like)
- DNAAF2 (dynein axonemal assembly factor 2)
- CEP83 (centrosomal protein 83)
- CREB1 (cAMP responsive element binding protein 1)
- HLF (HLF transcription factor, PAR bZIP family member)
- BAIAP2 (BAR/IMD domain containing adaptor protein 2)
- CSPG4 (chondroitin sulfate proteoglycan 4)
- ADCY2 (adenylate cyclase 2)
- TNFRSF4 (TNF receptor superfamily member 4)
- SOX4 (SRY-box transcription factor 4)
- DHRS2 (dehydrogenase/reductase 2)
- ESRP2 (epithelial splicing regulatory protein 2)
- HFE (homeostatic iron regulator)
- ZNF862 (zinc finger protein 862)
- CLN8 (CLN8 transmembrane ER and ERGIC protein)
- LILRB3 (leukocyte immunoglobulin like receptor B3)
- ATP6V1D (ATPase H+ transporting V1 subunit D)
- FGFR2 (fibroblast growth factor receptor 2)
- HSD17B12 (hydroxysteroid 17-beta dehydrogenase 12)
- NTRK2 (neurotrophic receptor tyrosine kinase 2)
- TMED10 (transmembrane p24 trafficking protein 10)
- AKR1C1 (aldo-keto reductase family 1 member C1)
- ZNF91 (zinc finger protein 91)
- BCAT1 (branched chain amino acid transaminase 1)
- CREBBP (CREB binding lysine acetyltransferase)
- ARL2BP (ARF like GTPase 2 binding protein)
- BABAM2 (BRISC and BRCA1 A complex member 2)
- CLDN7 (claudin 7)
- NRIP1 (nuclear receptor interacting protein 1)
- CEBPE (CCAAT enhancer binding protein epsilon)
- CD47 (CD47 molecule)
- GOLGB1 (golgin B1)
- FAM120A (family with sequence similarity 120 member A)
- PPP1R17 (protein phosphatase 1 regulatory subunit 17)
- ACACB (acetyl-CoA carboxylase beta)
- CASP10 (caspase 10)
- INVS (inversin)
- ATP2B1 (ATPase plasma membrane Ca2+ transporting 1)
- FBXW12 (F-box and WD repeat domain containing 12)
- HCN2 (hyperpolarization activated cyclic nucleotide gated potassium and sodium channel 2)
- DKK3 (dickkopf Wnt signaling pathway inhibitor 3)
- CREBZF (CREB/ATF bZIP transcription factor)
- HDGFL3 (HDGF like 3)
- NXT1 (nuclear transport factor 2 like export factor 1)
